# TNFRSF25

Organism: Homo sapiens
Source: CM4AI KOLF21J CRISPRi Gene Perturbation Atlas, Harmonizome

Up-regulated genes (218):
ACY3, HBA1, MOGS, RUNDC3B, PCDHA8, PLXND1, TTLL8, EN1, DIRAS3, OR5A1, HUS1B, LARGE1, CCDC157, TMEM176A, TMEM150C, NEFM, IGFL3, FAM43B, CXCR5, CLCA2, TEX19, KCTD18, ATP5F1C, NHERF4, SCGB3A2,
SPMIP7, SLCO1B3, RSPH4A, OR56B2, SLC38A8, NPIPA7, MYOCOS, SPEM2, PASD1, TMEM154, CLCNKB, SLC16A8, CMTM2, LMTK3, HNF4A, SLC2A7, LST1, MYOC, C9orf50, MEPE, PLCD4, LONRF3, STMN2, ZNF541, ADGRE1,
OR2T12, SMCO1, NXN, NLRP8, GNG3, HORMAD2, OR3A2, BSX, CFAP206, ERVW-1, SERTM2, KHDC3L, TOMT, BTC, WNT8A, SCARB2, GNAT3, NPC1L1, CLEC18A, OR7D2, ZNF534, ASIC3, CRYGN, GPX3, YBX3,
RHAG, ISLR, SMIM31, UCN, SLC36A2, ACE2, PATE4, CCDC190, BARX2, LGALS2, APOF, SCNN1B, ACSM4, CATIP, USP26, PRTG, OR9A2, OR10H1, SEPTIN12, AKAIN1, PAX3, IGFBP6, ANKRD22, TP53INP1, RBP4,
KRT2, NRGN, LGALS4, DMP1, FAM180B, DMRTC1B, IRF2BP2, FOXA2, TRIM15, MCCD1, DNAH1, SPRR1B, SLC22A16, SLC40A1, RPS4X, A1CF, SH3GL3, SMIM34, FPR2, SIRPD, NPFFR1, FBXO39, LOC122526780, CATSPERH, DMRTC1,
BDKRB1, PHETA2, TEX12, OR52K1, GCSH, ARR3, GPR119, LAMTOR3, ST6GALNAC1, NDUFAF3, ZNF324, AZU1, IQUB, GGT5, MTCL1, SPAG8, NCF4, MCTP2, SLX1B, EDN2, TOMM70, ARHGAP9, ABCG8, DNAJC5B, DHX38,
USP49, SDS, FANCD2, TMEM176B, ZFYVE21, HMX3, EHD2, NDST4, FGD2, PCDHGB4, GEMIN6, FZD1, PLA1A, ANXA13, AADACL3, ZNF835, ALOXE3, PRSS36, GPAT3, GOLGA8T, DND1, ILF3, TBX10, TAS2R40, SLC1A7,
MFAP2, NCKAP5, MORN5, OR2A25, EXOC3L4, KLF1, PTH1R, CLK2, SYNE3, ZSWIM2, SOX18, PRKAG3, THEMIS, KLF3, LYPD6B, CADM1, MFNG, SLC45A2, QRICH1, NPAS2, AKT1S1, BTNL9, GNGT2, G6PC1, GRIK5,
PCSK1, IRF3, PIP, WNT7B, CREG1, PRR15L, CMPK2, CYSLTR2, GDF6, APOH, UNC13C, OR2J2, REELD1, CDHR1, FAM9C, FAM131C, FAM89B, CLDN11
